Gene list: KPT-330
Species: Homo sapiens
Database: Harmonizome dataset DeepCoverMOA Drug Mechanisms of Action
Link: https://pubchem.ncbi.nlm.nih.gov/compound/71481097
Set type: drug perturbation
Association: gene-small molecule associations by differential expression of gene following small molecule perturbation
Measurement: protein expression by mass spectrometry

High expression (100):
- TP53 (tumor protein p53)
- CDKN1A (cyclin dependent kinase inhibitor 1A)
- TP53I3 (tumor protein p53 inducible protein 3)
- EPN3 (epsin 3)
- ASB8 (ankyrin repeat and SOCS box containing 8)
- ZNF296 (zinc finger protein 296)
- CDKN1B (cyclin dependent kinase inhibitor 1B)
- PHLDA3 (pleckstrin homology like domain family A member 3)
- CD82 (CD82 molecule)
- SERPINB5 (serpin family B member 5)
- MDM2 (MDM2 proto-oncogene)
- CAPN5 (calpain 5)
- ADGRG1 (adhesion G protein-coupled receptor G1)
- RBIS (ribosomal biogenesis factor)
- F10 (coagulation factor X)
- TNFRSF10D (TNF receptor superfamily member 10d)
- AKR1C3 (aldo-keto reductase family 1 member C3)
- FAS (Fas cell surface death receptor)
- RND3 (Rho family GTPase 3)
- ZBTB5 (zinc finger and BTB domain containing 5)
- SNAI1 (snail family transcriptional repressor 1)
- F5 (coagulation factor V)
- EPHB3 (EPH receptor B3)
- RYBP (RING1 and YY1 binding protein)
- TBX3 (T-box transcription factor 3)
- TDG (thymine DNA glycosylase)
- BRD8 (bromodomain containing 8)
- PPARD (peroxisome proliferator activated receptor delta)
- CSRNP2 (cysteine and serine rich nuclear protein 2)
- CCND1 (cyclin D1)
- PLK2 (polo like kinase 2)
- TGFBR3 (transforming growth factor beta receptor 3)
- GDF15 (growth differentiation factor 15)
- C4BPA (complement component 4 binding protein alpha)
- FDXR (ferredoxin reductase)
- PIWIL2 (piwi like RNA-mediated gene silencing 2)
- NR4A2 (nuclear receptor subfamily 4 group A member 2)
- TAP1 (transporter 1, ATP binding cassette subfamily B member)
- SESN1 (sestrin 1)
- PLCD1 (phospholipase C delta 1)
- SP6 (Sp6 transcription factor)
- FN1 (fibronectin 1)
- RAET1G (retinoic acid early transcript 1G)
- ETS1 (ETS proto-oncogene 1, transcription factor)
- BPGM (bisphosphoglycerate mutase)
- RAB40C (RAB40C, member RAS oncogene family)
- SCNM1 (sodium channel modifier 1)
- HSPA4L (heat shock protein family A (Hsp70) member 4 like)
- GALNT5 (polypeptide N-acetylgalactosaminyltransferase 5)
- SLC44A2 (solute carrier family 44 member 2 (CTL2 blood group))
- GEM (GTP binding protein overexpressed in skeletal muscle)
- SESN2 (sestrin 2)
- GATA2 (GATA binding protein 2)
- MAFF (MAF bZIP transcription factor F)
- MATR3 (matrin 3)
- C18orf32 (chromosome 18 open reading frame 32)
- TNFSF9 (TNF superfamily member 9)
- SQSTM1 (sequestosome 1)
- GLUL (glutamate-ammonia ligase)
- PREPL (prolyl endopeptidase like)
- PDCD4 (programmed cell death 4)
- RASSF2 (Ras association domain family member 2)
- TRIM21 (tripartite motif containing 21)
- CCN1 (cellular communication network factor 1)
- WSB1 (WD repeat and SOCS box containing 1)
- SLC5A3 (solute carrier family 5 member 3)
- FRS2 (fibroblast growth factor receptor substrate 2)
- MAPKBP1 (mitogen-activated protein kinase binding protein 1)
- IRS2 (insulin receptor substrate 2)
- CPE (carboxypeptidase E)
- AZGP1 (alpha-2-glycoprotein 1, zinc-binding)
- TRPM4 (transient receptor potential cation channel subfamily M member 4)
- COQ8A (coenzyme Q8A)
- GLRX (glutaredoxin)
- ARHGEF28 (Rho guanine nucleotide exchange factor 28)
- TNFRSF10B (TNF receptor superfamily member 10b)
- SAT2 (spermidine/spermine N1-acetyltransferase family member 2)
- LRP10 (LDL receptor related protein 10)
- CHST14 (carbohydrate sulfotransferase 14)
- HBA1 (hemoglobin subunit alpha 1)
- PER2 (period circadian regulator 2)
- RAB27B (RAB27B, member RAS oncogene family)
- PML (PML nuclear body scaffold)
- NAT1 (N-acetyltransferase 1)
- CMBL (carboxymethylenebutenolidase homolog)
- TOB1 (transducer of ERBB2, 1)
- LACC1 (laccase domain multifunctional purine nucleosidase 1)
- ZNF697 (zinc finger protein 697)
- EPPK1 (epiplakin 1)
- MSX1 (msh homeobox 1)
- SLC30A1 (solute carrier family 30 member 1)
- LRATD2 (LRAT domain containing 2)
- CCND3 (cyclin D3)
- ASB7 (ankyrin repeat and SOCS box containing 7)
- APOBEC3C (apolipoprotein B mRNA editing enzyme catalytic subunit 3C)
- C5 (complement C5)
- PLCL2 (phospholipase C like 2)
- FGFBP1 (fibroblast growth factor binding protein 1)
- GNL3L (G protein nucleolar 3 like)
- CCNDBP1 (cyclin D1 binding protein 1)

Low expression (97):
MT2A, TRAIP, CDKN3, PSRC1, KIF18B, IRX4, ARHGAP11A, WDR76, CCNA2, DIAPH3, ESCO2, CKAP2L, PCLAF, PLK1, RNF115, DONSON, BUB1, KIF18A, KIFC1, GGA2, SAPCD2, CCNB1, CDC25B, CDC7, CYP24A1,
NEIL3, SLC38A2, KIF22, AURKB, CLSPN, KMT5A, AURKA, KATNIP, USP1, TPX2, MCM10, CDC20, AUNIP, RRM2, G2E3, CENPF, CDC6, DEPDC1, CCNA1, TNS4, CEP55, TBC1D30, ADAM19, STIL, TYRO3,
CCDC85B, HJURP, CCNB2, STC2, MELK, BRCA1, SGO1, GMNN, CBX6, GTSE1, IVNS1ABP, POC1A, FAM111B, RAD54L, SCLT1, RIOK3, KNL1, FAM53B, TTK, PTTG1, EXO1, CIP2A, CDCA8, KIF20B, GEN1,
CDC25C, CCDC77, ASPM, M1AP, FAM161A, KIF20A, RNF138, DBF4, MCPH1, ZGRF1, USP37, WNT16, ECT2, AMD1, FOXM1, BUB1B, UBE2C, ATAD5, CENPE, RTEL1, SASS6, RAD51
